Organism: Homo sapiens
Source: Enrichr library LINCS L1000 Chem Pert Consensus Sigs
Set type: genes differentially expressed after treatment with a drug or compound
Resource: https://maayanlab.cloud/sigcom-lincs/#/Download

Up-regulated or higher (245):
CLC CTSA MAP7 TSPAN1 ITIH2 CD52 KYNU APOD CD69 CYBA TFPI DLK1 CD59 SERPINA3 SOAT1 P2RX5 OSR2 POU2AF1 RHOB AQP3 NPAS2 GRB14 TGFBR3 PEG3 PLA2G2A
ABCA8 MGP LTF MOXD1 FXYD3 F13A1 FLNB LGALS1 AQP4 SFTPA2 SORL1 CDK17 AKR1B10 EPB41L2 PLP1 PMP2 STIMATE AGR2 LUM ADH1B RAD23B TOMM34 NNMT COL1A2 FOXC1
PPP2R5A LGALS3BP SFTPB GATM GPR37 TNC LY96 GAL SFTPC ICAM1 SERPINE2 SCRG1 JAM3 AZGP1 GPR183 ETNK1 MMP7 GRIA2 DKK1 PRKAR2B F12 AGT DNM1L CERS2 UBQLN2
VIM DST GPC3 ZCCHC24 NDN COL6A3 ITGA6 COL9A3 PRKCH ENG ACTC1 MAOB TCN1 UGT2B28 FPGS FKBP11 TACSTD2 TMEM70 CILP C4BPA CPM ITPRID2 CLIC4 ADA CYTIP
PERP KLRB1 CCN2 DEFA4 PLPP2 CPB1 FAM3C MRPS16 DNM3 PMP22 ROBO1 G0S2 PCK2 CHST2 TDO2 CST1 TARP CANT1 SYNM SELPLG NRGN APOBEC3G CLU MZB1 OGFOD3
CD2 PCLAF SYNJ2 PSD3 TF IL1R1 ZNF586 ELL2 TGFB1 MTUS1 AKAP12 SLC39A8 DPP4 NAT1 AKAP7 GUCY1A1 QPCT HMG20B CXCL12 IGF1R ITK ALDH1A3 C4BPB CAMK2N1 FNDC3B
NOTCH2 PLPP1 VCL A2M PIEZO2 KLRK1 FABP4 PDGFRA ETV1 IFRD2 PRKACB TESC CPVL DHRS3 CH25H SGK1 CDK9 PRKX SFRP4 TPD52L1 MAN2A1 APOH SRPX CCL19 NES
CFH TPD52 AREG CBX6 GALNT7 S100P HMGCS2 TSPAN8 ALCAM UCHL1 PRR7 CYP1B1 HSD17B6 ENPP4 MRPS30 PTGER4 IFI30 TXNDC9 ERMP1 LIMA1 FCER1A LAMP5 AQP1 ACSL4 NAV3
IL6ST LAMA4 EFHD1 SDC4 RAB29 GNLY LBP NPY1R DNAJA3 TLR4 MAGED1 EXTL2 NKX3-1 TMC6 MPZL2 CLEC2B SLIT2 DDAH1 PCSK6 TMEM158 EIF5A ATP8A1 CALU NR2F1 MCOLN1
CHI3L2 C5 CPS1 EEIG1 SOBP LAMP3 TIMP2 COLEC12 THBS2 CD8A TNFRSF17 GLDC NTS F5 GALNT10 PLP2 LPAR1 HMGA1 DUSP5 EVI2A

Down-regulated or lower (243):
TRIT1, NCKAP1, STXBP2, MPHOSPH8, PIK3CA, ZNF395, MYCN, ZNF611, ATP8B1, NEK3, PTPRE, IFT88, MZT2A, GRB7, ZBED2, KLK8, INSM1, TNS3, CRYL1, GPX1, DEFB1, SIAH1, IFIT1, CRABP2, MSRB2,
RPS4Y1, COL8A2, NMU, MGMT, RGCC, SKP1, PKP1, USP6NL, ZFPM2, KRT81, PSPC1, BCL11A, KRT6B, HLA-F, ZNF248, SSPN, FXYD1, GLI3, GLI2, ITIH5, CRCT1, PAN2, HSPA12A, HIPK1, ZNF337,
SPRR1A, SGCB, MUC16, PLXNB2, CXCL10, PARM1, PTN, NCK1, S100A9, MXRA5, PELI2, ANGPTL2, ZC2HC1A, KRT6A, SCEL, MSLN, TGM1, KLK11, WWC1, TPSAB1, ZNF107, FABP7, MECOM, KDM5D, ID4,
GPRC5A, LAMC2, CPE, TPSB2, ESD, SERPINB2, MAMLD1, HAL, IL11RA, PAPSS2, GPR161, GINS1, FLG, OXR1, GNG4, TNIP1, DIP2C, ID3, MMP9, CYP26B1, SYBU, EPHB2, MINDY3, ILF3, BPHL,
KLK10, COQ8A, ACBD3, CST6, TENT5A, MUC4, KCNMA1, RBM3, PRDX2, PELI1, IL1RN, FGF9, ZNF266, CEACAM7, ZNF44, LOXL2, TMEM176B, CAV2, PARP2, MMP12, GJA1, MAB21L1, RPL10, PCK1, DCTN6,
IDI1, ARL3, COL9A2, SLC35G2, S100A7, NOTCH1, AR, ZNF721, SCG3, GRK2, RSAD2, CYB561, TGM3, CRNN, KLK7, DIO2, MDK, BBOX1, PHTF2, NPIPB3, PSMB9, JUP, UBE2G2, AKT3, MTMR3,
ARG2, MT1E, LRRC37A3, IFI27, NVL, KIT, NMNAT2, ALPK1, PDZK1IP1, MSX1, TRAPPC3, MX1, MAZ, GTF2IRD1, DDX3Y, TNFRSF10B, ORC6, MLF1, NBEAL2, IFNAR1, HSPA1A, RNF6, ZMYM2, DZIP1, ANGPT2,
HLA-DQA1, S100A2, YME1L1, GPX3, ATP5F1C, HMGB1, CCL20, KRT17, SPARCL1, LGALS9, SAP18, XPO7, AMOTL2, RAC1, POLR1C, COL15A1, FAM13A, MRPL57, COG7, EYA2, GTF3A, ALOX15B, KRT5, TUFT1, LBH,
SPINK5, GDI2, SLC35F2, PGBD5, PARD3, PDZD2, PTH2R, IL6, CSTA, WT1, HLA-DPA1, CLTB, RHCG, STAM, TEAD1, BTG3, SNRPB, SPRR2B, PGF, HMGB2, OPA1, COL11A1, DEK, ZNF160, SPRR1B,
RUFY2, KRT1, KRT14, TAOK1, RAPGEF2, EIF1AY, CDHR1, HIC2, PYCARD, CNIH4, GMPR, PDGFC, PI3, OAS1, TUBB2B, S100A8, SIK1, CDH1

Gene list: Ethoxyquin
